Gene set: Dimeric Notch1 Rbpj T-Lymphoblastic GSE72482 2
Species: Homo sapiens
Database: Enrichr library RNAseq Automatic GEO Signatures Human
Study: GSE72482
Set type: genes differentially expressed between conditions of a GEO RNA-seq study

Up-regulated or higher (250):
ABCA5, ABCC5, ABCG1, AC008522.1, AC243687.1, ACP5, ADAM11, ADAMTS17, ADORA2A, AEBP1, ALOX12P2, ANKRD36B, AOX2P, AOX3P, APBB1, APBB1IP, AQP3, ARFRP1, ARHGAP32, ARHGEF7, ARL5C, ARPP21, ASNS, ATP2B1, ATP6V0A1,
AXIN2, B3GALNT2, BCORP1, BTG2, C21orf58, C8G, CACNA1D, CALN1, CAMK4, CCDC144A, CCDC144BP, CCM2, CCR8, CD1B, CD1C, CD1D, CD1E, CD4, CD44, CD93, CDH24, CDH4, CDKN1B, CDKN2C, CDKN2D,
CEP128, CH17-212P11.5, CHD1, CHKB-CPT1B, CHRNA3, CIDEB, CLEC18B, CMAHP, COL5A3, CRB1, CRIM1, CTC-273B12.7, CTC1, CTD-2207O23.3, CTD-2575K13.6, CTD-3105H18.16, CTTN, CX3CR1, CYTH2, DAAM2, DAB2, DAND5, DBH, DMPK, DNMBP,
DOK2, DUSP2, DUSP5, E2F8, EDEM1, ELK3, ELOVL4, EME2, EPG5, EPHB6, EPHX2, ETV5, EVI2A, FBXL12, FRY, FSCN1, FURIN, FYB1, FYRD1, GADD45G, GCNT4, GID4, GIGYF1, GLCCI1, GM2A,
GPATCH2L, GRAP2, GREP1, GUCY1A2, GZMB, HBA1, HBA2, HBEGF, HDAC7, HDAC9, HERC2P3, HERPUD1, HEY1, HIPK1, HIVEP2, HSD17B13, IFTAP, IGF2BP3, IGHV3-23, IGHV4-61, IGKC, IL22, IRX1, ITPKB, JCAD,
KAT2B, KCNA6, KCNN3, KLF13, KNL1, LBH, LDC1P, LINGO4, LMO4, LRP10, LZTFL1, MAFB, MAFK, MAN2C1, MECOM, MICAL1, MME, MMP13, MTCL1, MXD1, MXD4, NAT14, NBPF8, NSMF, OR10R2,
OR10R3P, OSBPL5, PCDH1, PCDHGB1, PCDHGB2, PCOLCE, PDCD1, PHEX, PITPNM2, PKIB, PLAG1, PLCH1, PLEC, PMS2P6, PPARA, PPP1R16B, PTPRC, PURB, RAG1, RAG2, RASGRP1, RBM38, RESF1, RGMB, RHOB,
RHOBTB3, RHOV, RHOXF2, RNF44, RORB, RORC, RP11-219A15.1, RP11-261C10.7, RP11-293I14.2, RP11-420K14.1, RP11-673D15.9, RP11-697E2.6, RP11-705C15.2, RP3-370M22.8, RPL17-C18orf32, RS1, RUSC1, SALL3, SAMD12, SATB1, SCN3A, SDCBP, SEC16A, SETD1B, SGK1,
SGSH, SIT1, SLA, SLC6A20, SLC8A1, SLCO1A2, SLFN5, SLX1A, SMG1P2, SMG1P7, SMPD1, SPRY4, SSBP2, SSTR4, STXBP5L, SYT1, SYT11, TBX18, TCF7, TEAD1, TENM1, TGFB3, TGFBR2, TGM5, THEMIS,
THSD7A, TMEM71, TOX, TOX2, TRAC, TRAV1-1, TRAV13-2, TRAV8-2, TRAV8-4, TRAV9-2, TRBV30, TRIM36, TRPV5, TRPV6, TTPAL, WNT7B, XBP1, ZNF101, ZNF141, ZNF195, ZNF337, ZNF486, ZNF626, ZNF727, ZNF772

Down-regulated or lower (250):
AC009060.2, AC027612.6, ACAA2, ACSL5, ACTG1, ADAM19, ADAMTS1, ADAMTS10, ADGRA3, AGAP3, AK2, ALCAM, ALDH18A1, AMIGO2, AMIGO3, ANKEF1, ANKFN1, ANKRD20A7P, APLN, APOBEC3C, APOL3, ARMH1, ATP10A, BATF, BATF3,
BCAT1, BIK, BIN1, BLVRA, BST2, CARD16, CASP1, CCDC69, CCRL2, CD70, CD79A, CD79B, CERS6, CFTR, CHAT, CHST11, CISH, CLEC2B, CMPK2, CMTM8, COTL1, CPNE7, CTHRC1, CTSG, CXXC5,
DCHS1, DLL3, DPP4, E2F6P4, EGLN3, EIF3CL, EIF4E3, EIF4EBP1, ENO1, EPSTI1, ERG, ETS2, EXOC6B, FABP5, FAM89A, FAS, FASN, FHL1, FLT4, FXYD2, FXYD5, GAB2, GAB3, GABRA5, GALK1,
GBP1, GBP4, GIMAP5, GIMAP6, GIMAP7, GLDC, GLT1D1, GLUL, GNB4, GSG1L, GUCY1A1, GYPC, H2BC14, H2BC6, H3C3, H4C6, HLA-B, HLA-C, HOMER2P1, HSPE1, ICAM2, IER5, IFI30, IFITM1, IGFBP6,
IGLL1, IGSF3, IL32, INPP4B, INPP5D, IRX3, JAKMIP1, KCNK1, KCNN4, KCTD3, KLHL13, LDHA, LGALS3BP, LGALS9, LIF, LIN28B, LMO2, LTA, LY6E, LY75, MAN1A1, MDFI, MFAP4, MGST2, MIF,
MRPL49, MTFP1, MYO18B, MYO1B, MYO7B, NDST3, NETO1, NFKB1, NHERF1, NLRC5, NLRP14, NME4, NRN1, OASL, ONECUT2, OSM, P2RX5, PAG1, PALM2AKAP2, PARP14, PARP8, PDK2, PEBP1, PECAM1, PFKM,
PGBD4P1, PHACTR3, PIK3R6, PLAAT4, PON2, PRDX2, PREX1, PRKCA, PRKCB, PRKCE, PRKCH, PRSS21, PRTFDC1, PSMA8, PSMB10, PSMB8, PTGER2, PTGER4, PTPRU, PUS7, PXDN, RAP1GAP, RASA3, RASAL1, RASSF2,
RASSF8, RDH10, RGPD1, RGPD2, RGPD3, RHOBTB1, RND3, RNF150, RNLS, RP11-145E5.5, RP11-326A19.5, RP11-692N5.2, RP13-1032I1.10, RPL13AP5, RRAS2, RTL6, RTP4, RUNX2, S1PR1, SAMSN1, SCEL, SCGB3A1, SELL, SELPLG, SEMA4A,
SFXN4, SHISA2, SIGLEC12, SLC35F2, SLC35F3, SLC38A5, SLC39A14, SLC4A10, SMIM24, SMO, SNPH, SNTG2, SOCS6, SORBS3, SPARC, SRXN1, SSBP4, STAT4, STEAP1B, STOM, SVIL, TBC1D9, TBCD, TESC, TFEC,
TMEM26, TNFRSF8, TNFSF10, TP53I11, TPI1, TRAF3, TRAV18, TRBV11-3, TRBV29-1, TRDC, TRIM71, TSKS, TSPYL5, TUSC3, TXNIP, UBE2L6, UCK2, USP18, VAMP5, VANGL1, VCAN, VSIR, XPNPEP2, XXBAC-BPG248L24.12, ZNF613
